# Cell-essential genes in NALM-6

Organism: Homo sapiens
Source: BioGRID ORCS
Library: Extended Knockout Library (EKO) (CRISPRn, knockout, Cas9)
Format: Pool, negative selection
Genes scored: 18907
Analysis: RANKS
Hit criterion: Score.2 (FDR) < 0.05
Study: Bertomeu T (2017), PMID 29038160

Genes with a corrected RANKS score and an FDR < 0.05 were considered significant and essential in the NALM6 cell line.

Hits (2236):
HARS1, SRSF2, PCNA, KIF11, SNU13, RRM1, KPNB1, SEPSECS, ENO1, RPL18, WDR43, RUVBL1, DKC1, NFS1, TUFM, PHF5A, KARS1, RPL8, COA5, RCC1, RPAP1, TXNL4A, MAU2, GMPPB, SNRPD3,
PRMT5, HSPA9, DDX23, UMPS, MAT2A, ACTR8, RPS15, MARS1, EEF2, DNM2, DDX46, LARS1, RPL23A, ALDOA, TFRC, INTS3, RABGGTB, DDX49, CFL1, PCID2, TYMS, SNRPF, SLC2A1, IARS1, ATP6V0C,
GRPEL1, SUPV3L1, AHCY, WDR74, RAN, SMC1A, PRIM1, MED16, POLR2B, DTYMK, RPS8, PELP1, TELO2, GPN2, MRPL33, DBR1, PAICS, MED1, NUBP1, DCTN5, PSMD14, SF3B3, POLD2, TSR2, PYROXD1,
LTO1, ATP6V1A, HSD17B10, PSMA6, RPS7, RPS6, PSMA7, MTHFD1, RPS14, NARS1, RPL36, LIG1, YJU2, IMP4, PELO, RPP21, ARL2, ERCC3, CENPM, ATP2A2, NOC2L, RPL14, GPI, USP5, DARS2,
ATP6V1B2, PDCD11, ATIC, TSLIG1, CEBPZ, RPS16, CAD, VPS25, HSPA5, POLR2C, GART, SSU72, SPC24, ISCU, SRRT, TAFAZZIN, GINS2, FAM50A, PNPT1, PAFAH1B1, ROMO1, BUD31, DDX27, TANGO6, PRPF8,
SARS1, RABGGTA, PSMC5, EIF6, RBM39, YARS2, POLR1B, QARS1, SRSF1, MRPL28, NEDD8, FPGS, PES1, POLR1A, TBCC, DDX21, SF3B4, RPL13A, PFAS, RPL3, RFC5, PGD, DCAF1, RPL7A, SF3A3,
PPP2CA, OGT, FEN1, CDIPT, RUVBL2, NAA10, MVK, CCT7, CCT4, CDC20, EIF4A3, SCAF1, RPL34, FDX2, EIF2S1, CTPS1, PRORP, ASH2L, NUTF2, THG1L, TONSL, URB1, VARS1, ILF2, SNRNP200,
TRMT112, CCT5, TARS1, TKT, VPS52, BANF1, RPL37A, RCC1L, POLR2L, ANAPC11, POLE2, RPL35A, PSMD11, SRP54, NOL6, RPL13, TLE4, DHX33, CARS1, TOMM22, UROD, UBA3, SF3B2, ERCC2, YARS1,
MVD, PUF60, CSNK2B, CHMP2A, RFK, DOLK, PSMC3, LRR1, PIK3C3, DHDDS, RPL27A, VPS51, MRPS25, RPL11, NAA25, LAS1L, RPL10, BUB3, NSA2, SPOUT1, YRDC, RPS4X, SKIC8, CIAO1, SMC3,
PSMC4, TIMM10, PSMD1, PHB2, SNAPC5, UBE2I, RPL37, RPA1, GTF2B, MRPL57, PLK1, CIAO2B, WDR33, RANGAP1, SF3A1, NDOR1, NDC80, TUBB, PSMB3, ACTL6A, RAD9A, NARS2, EEF1A1, EXOSC4, DNAJC11,
HINFP, CPSF1, ATP6AP1, EPRS1, CFAP298, INCENP, COX17, CDC16, CSE1L, ECD, VARS2, WARS1, IMPDH2, DHODH, TAF3, GAPDH, POLR2A, FBXW11, CLPP, TARS2, NRDE2, GCLC, MTOR, OSGEP, RFC2,
WDR3, NSF, KRI1, DNMT1, BRF2, SLC16A1, EIF3I, ESPL1, CLUH, WDR5, GLRX5, POLR3C, EXOSC6, NOP16, ELP3, CSNK1A1, CDK9, RPL27, TRAIP, PHB1, NUP85, UPF2, AURKB, SUPT6H, DHFR,
PPP6C, MCM2, DDX47, TTI1, PSMD12, TRMT5, TFAM, TRMT61A, DLD, GFM1, NFU1, RPL10A, CHAF1A, NUDC, PISD, DAP3, SNAPC4, COX6B1, UTP20, RPL23, MAX, NDUFA1, TRRAP, XRCC3, MTG2,
PAK1IP1, HCFC1, NOP2, CDC45, SDHA, GNB1L, RFC1, GTF3C1, PRPF19, PSMG3, PRPF38B, PABPN1, RUNX1, PRMT1, PRPF6, BUD23, TNPO3, MRPS14, TPI1, EFTUD2, RPA2, HSPA8, PRELID1, POLR3A, NUDCD3,
EXOSC7, INTS6, URB2, CFAP20, PSMC2, NELFB, MRPL41, SARS2, FARSA, DPAGT1, PPP4C, DDX56, EIF2B1, NVL, TUBA1B, PSMD6, GFER, ATP6V0B, MRM2, RFC3, XAB2, DHX15, MRPL18, COPE, UTP6,
HMGCR, ISY1-RAB43, LARS2, WEE1, SLC35B1, RPS23, SETD1A, CCT2, NIP7, COA3, SMG6, MRPS27, THOC2, NUDT21, MCM5, CYC1, XPO1, LIAS, CDCA8, NLE1, SLC7A1, RPS3, TXNRD1, RBM14-RBM4, DDX18,
RBM14, MRPS21, SSRP1, EIF5B, HSCB, DNM1L, CNOT1, UBL5, LSM7, NSUN4, NHLRC2, FARSB, TTC27, MRPL17, SF1, SMC6, TIMM44, UTP25, DDOST, MCM7, WDR77, RPTOR, SRCAP, SNRPD2, SEC13,
NAPA, UBA1, PPIE, MCM3, RBM17, POLR3E, NUP155, CPSF3, CHD4, TTC1, UBE2G2, INTS11, RAE1, SMU1, DNLZ, RPS9, POLR3H, MRPL38, RARS2, YTHDC1, SMG5, DHX9, MARS2, ELL, HYOU1,
NCAPH, PSMD3, RTCB, PNKP, RNGTT, TPX2, UPF1, ARMC7, TRIM52, SRBD1, RRP12, NDUFB7, CENPK, UBR5, MED17, DROSHA, LRPPRC, FDXR, EXOSC2, NRF1, CRLS1, MRPL21, SS18L2, SBNO1, POLA2,
SURF6, NUF2, EIF2AK1, SNAPC2, GTPBP4, ZFR, PTPN23, MDN1, NDUFA13, OGDH, RRM2, PSMB4, FBL, ISY1, SNRNP25, RAD51, CIAO3, CPSF2, DNAJA3, RPS13, GARS1, PSMG2, POLR2E, SMG1, GUK1,
SHQ1, ELAC2, GET3, CCNK, GGPS1, AQR, POLR2G, UTP23, CENPA, BAP1, SNRNP35, PRPF31, CDS2, VCP, MRPL4, GTF3C2, BIRC5, SLC25A19, ACLY, TSEN34, AARS1, SLC30A9, RPS15A, SEPHS2, PSMA1,
WASHC1, PCBP1, ADSL, CHMP6, HAUS5, TAF6L, TTI2, TRA2B, SETD1B, ZNF622, SNRPE, POLRMT, KAT5, RRS1, MRPL37, PMVK, SRFBP1, DDX54, CKAP5, UQCRC1, PDRG1, DTL, ANKLE2, RPS11, POLE,
EXOSC10, SOD2, RPL31, BRCA1, RTEL1, DHX38, FBXW7, PKM, KANSL3, RPS19, NAMPT, MRGBP, INTS5, TRUB2, EP300, PGAM1, MYC, ZNF574, SMG7, EIF2S3, NDUFB8, GLE1, RBM8A, RAD51D, CDT1,
ANAPC2, POLA1, RMP64, PRC1, RPL18A, NOP9, NSMCE1, GRWD1, SON, MYB, TIMELESS, UXT, NCBP2, MRPL23, HNRNPK, CDC123, TERF2, PET117, MRPL43, CEP192, MED7, NDUFA11, NUP214, MCUR1, ZC3H18,
HK2, REXO2, NDUFS5, VPS28, PSMB7, NSMCE3, AK6, RACGAP1, NXF1, COX15, CLP1, DPY30, RPS2, TADA3, WDR75, METTL1, DYNC1H1, PTPMT1, ZNF592, SART1, TOMM40, TAF1, DCPS, TUBGCP2, UBA52,
MRPL45, OTUD5, SMARCA4, TSEN54, EIF1AD, EIF2B3, MRPL14, EEFSEC, CENATAC, CCT3, DAD1, PSMA3, HMGCS1, XPNPEP3, SMC2, CDK1, PNO1, GINS1, CMTR1, FNTB, MTREX, AFG3L2, DONSON, BCL2L1, DDX41,
PNPLA8, ERCC1, CTDP1, CSTF3, SAMM50, UTP4, RPS5, MRPS5, MED20, PGK1, SF3B5, NCAPD2, RAD51C, TAF1C, RPL17, TRNT1, MRPL13, CCND3, RBM19, TSR1, HEATR1, NDC1, BRD4, EARS2, PCF11,
NMNAT1, TIMM23, NUP188, SRRM2, ATP6AP2, OSBP, SLC25A51, DHX8, RSL24D1, DCAF7, HMGXB3, SNRNP70, DOHH, NUP160, MRPS35, MCL1, RPS21, LIPT1, ATP5F1B, RPS20, BCS1L, GPN1, COPS5, POLD1, DNAJC9,
NUMA1, CDC37, RPUSD4, TBL3, MAK16, FANCG, NAE1, NUP62, SNRPD1, COPG1, ECT2, RBM25, PSMC6, ALYREF, PSMB2, PSTK, AAMP, VMP1, SMC5, FANCI, NUP153, GFPT1, ABCB7, POLR1C, CCT6A,
WDR55, ATP5F1D, TOMM20, MPV17L2, PPA1, NUP54, GTF3A, TTK, AATF, HTATSF1, XRCC5, WDR12, DMAP1, ATR, MRPL39, EXOSC5, SEC61A1, VRK1, AFG2B, RAD21, ERH, DDX1, WNK1, SMARCB1, RNPC3,
MNAT1, CDIN1, ANAPC5, ALG2, IARS2, DELE1, NOL9, KIN, RARS1, RPL38, CHMP4B, GPN3, POLR3K, POT1, ARGLU1, POP7, BCCIP, PRPF4, SYVN1, CYCS, CHERP, MIS18BP1, PPP1R10, CDK13, DDX20,
KANSL2, SAE1, PPCDC, MAGOH, MRPS18A, C19orf53, CLNS1A, ALG11, MRPL3, IMP3, CENPI, RFT1, DGCR8, DDX28, SAP18, SUPT5H, POP1, ZNHIT2, NDUFB9, NOL10, UBE2M, FAAP100, PPP1CB, RPP14, NOL12,
RPS27A, NUP133, TBCD, NUP43, ZBTB11, RNF4, SOD1, RRP1, ATP5F1A, MRPL47, BTAF1, XRCC6, MED12, TMX2, MRPL51, CDK6, WAPL, DIDO1, YAE1, ATP5MG, SNIP1, SETD2, TADA2B, PFDN6, ATP6V1F,
SNORD95, TAF6, U2AF2, SDAD1, PAM16, ATP6V1E1, NCBP1, UQCRFS1, FARS2, CLPX, ARHGAP45, MAD1L1, CCNA2, GTF3C4, MED14, COPA, ELOA3P, LUC7L3, GATB, MMS22L, PRPF39, CSTF1, COQ4, PWP1, MRPS18B,
ATP5MF-PTCD1, ERAL1, ZMYND8, PTCD1, CDCA3, UFD1, HJURP, NIPBL, METTL16, SUGP1, ARFRP1, PPAN-P2RY11, ORC1, PPAN, RTTN, COX14, PTCD3, ACTR10, MRPL20, VPS53, PSMA2, SF3A2, CCT8, SRSF3, SFPQ,
MRPL52, IBA57, WDR24, TUT1, RPL12, SAMD4B, SLC25A1, MIMS1, HAUS7, ATAD5, MIPEP, MTPAP, NDUFB10, OPA1, ATP6V1D, MNT, HAUS4, ATP6V0D1, DARS1, DHPS, LONP1, EIF2B5, EMC3, MRPS6, ANKRD40,
RIOK2, SLC25A26, NDUFAB1, E4F1, SMARCA5, GTF3C3, GNL3L, MICU1, RPL15, HUWE1, CARS2, TEDC2, FANCD2, TOP1MT, RBX1, WDR36, UROS, ETF1, HNRNPL, TOPBP1, TBCE, TEDC1, PMPCB, ADSS2, RIOK1,
RPL4, MRPL49, PPIL2, NELFA, UTP3, MTIF2, MED23, PSMD7, TRAPPC11, MASTL, HUS1, NDUFS2, TEN1, CPSF6, RPL30, HARS2, COG4, POLR2F, AIRIM, RPL19, FKBPL, SDHC, EIF5, MCMBP, ARCN1,
NUP88, NHP2, AHCTF1, SNAP23, NRBP1, C9orf78, UBTF, CCNT1, PAF1, ZNF335, MPHOSPH10, FDPS, CDC73, RPN2, SPC25, SRSF10, TRAPPC4, NDUFS1, NUP205, MRPS16, VPS13D, NDRG3, GADD45GIP1, EXOC3, WDR18,
DIS3, RNF168, DAXX, UBE2T, METTL17, RSL1D1, DHX16, NDUFV1, WDR1, RANBP2, ORC6, DDX51, PFKP, U2SURP, VMA12, NUBPL, XRN2, PPAT, DNAAF5, TRNAU1AP, PAX5, DDX10, NSMCE2, INTS1, YY1,
MRPS12, UTP15, ZMAT2, DCTN2, ZC3H4, MRPL34, POLR2H, MICU2, TRMT10C, GABPB1, TPK1, DHX30, CMIP, EBNA1BP2, MRTO4, RPS18, DDX6, TRIR, CHCHD1, KAT8, EIF2B4, ACAD9, FUBP1, WDR82, NPLOC4,
ELP6, KAT6A, DDX19A, TOP1, MED11, MAD2L2, DNAJC17, ELOC, DDB1, SNRPC, BRCA2, ZBTB17, NUBP2, RRP9, CAB39, THAP11, GTF2E2, MLST8, AFG2A, SMC4, DNA2, LSM6, NDUFA9, NCAPG, MCRS1,
TCP1, NAT10, RPA3, THOC3, POP4, MTF1, PSMB1, C1QBP, MED24, PSMD2, CCDC86, INTS9, MRPL44, PWP2, CDC27, CCDC12, RNF103-CHMP3, HAPSTR1, POLR3B, MMS19, NDUFA2, RPF2, INO80, NDUFB11, NOP58,
ISCA2, TUBG1, TRAPPC5, SRD5A3, CWC22, RPLP0, FASTKD5, MSTO1, COPB1, ATRIP, GPX4, STIL, MRPL15, DDX5, MRPL46, RBBP5, LIPT2, FANCA, RPL32, PDCD2, HNRNPU, CDC23, TP53RK, PNISR, NUP93,
FDX1, PRPF18, COPS6, DDX52, SLC20A1, GINS4, GMPS, AP2S1, TBCB, RPLP2, MFN2, NOC4L, NGDN, CD79A, GTPBP8, ABCE1, SYMPK, TAF8, PARS2, COG3, LSM4, QRSL1, PMF1, H2AC14, RBM22,
MAD2L1, CXXC1, RPL35, GEMIN4, THOC1, GEMIN5, EIF2B2, PDSS2, HIRA, MRPL48, PDE12, RPL6, CDC6, INTS4, MTG1, ABT1, AFF1, ATXN1, RPSA, RNMT, UQCRC2, LSG1, GTF2E1, ISG20L2, SGF29,
UTP11, PSMD13, MMGT1, SNRPA1, NDUFS8, RFC4, TWNK, MRPS34, CCDC90B, KDM2A, TAF2, SYS1, CTC1, MRPS26, COX7C, GET1, SEL1L, GABPA, CCNH, PRR12, AHCYL1, GRSF1, BYSL, ZMAT5, WDR70,
UGP2, GCH1, COPS2, BRD2, PMM2, SLC4A1, COX5B, SRRM1, DDX55, TIMM23B, CDK7, LSM11, BOP1, IRF4, SEH1L, NOB1, SDHB, UBE2N, MTO1, MRPL53, TBCA, ESS2, RPP38, SFSWAP, PSMA5,
ABCF1, RBBP4, SMARCAL1, CBFB, MRPL2, SRSF11, PPWD1, WDR83, BICRA, WDR4, WDR25, CHGA, AURKAIP1, TTC14, TARDBP, RRP15, KRR1, MEPCE, PCYT1A, NUP98, FANCE, IPO11, LTV1, TIMM13, CLTC,
PLK4, HNRNPH1, VMA22, RBM28, TPT1, PPCS, MRPS9, RPP25L, VASN, NUCLEOLIN, NFYA, GTF2H3, MIS12, TOP2A, SF3B1, MRPL40, DNAAF10, KNL1, EIF3G, FANCF, RTF2, PSMG1, CUL1, VPS72, DHX37,
MRPL24, SCO2, COPB2, NUP58, RBBP6, NOP53, ORC3, POLR1G, XYLT2, PPP1R15B, POLE3, GTF3C5, IPO7, MRPS15, MCM4, DPH3, RPLP1, TAMM41, ELOA3BP, MED18, PSMG4, CDC7, EIF3B, TPR, BAG6,
EIF4E, ALAS1, PGS1, MRPL16, THRAP3, VPS54, UTP14A, MRPL58, NUFIP2, PCDHGB4, TRIAP1, EIF4G1, XRN1, DCTN6, TOMM70, IK, MCM6, HEMK2, POLR2D, RCL1, FANCM, GPKOW, ZC3H3, POLR1F, NKTR,
MED27, MEN1, BPTF, KIF23, ATP6V1C1, PPP1R12A, ELP5, FH, GOLGA8J, EIF3E, SUPT20H, GET4, ARID2, NMD3, PRELID3B, IPO13, FTSJ3, NIFK, EHMT2, TPM2, BRPF1, POLE4, DIMT1, RTRAF, TRIT1,
RBM33, COQ6, TFIP11, GAR1, COPZ1, RNF121, DNAJC2, EIF3D, NUS1, GTF2A2, SAP30BP, LETM1, PMPCA, OGA, PHF20, NDUFAF6, KPNA2, AMBRA1, NELFCD, NUP107, ELOA3DP, COA7, PSMD4, ATP6V0A2, NDUFAF3,
NDUFAF7, ANKLE1, MALSU1, MANF, SLC7A6OS, SETDB1, CTU2, RPL7, HIVEP3, MRPS24, GINS3, CMYA5, ELP1, TICRR, CENPH, EIF3A, CHAF1B, USP39, TOP3A, TIMMDC1, FANCL, NOM1, FECH, ZEB2, USP36,
NDUFAF1, DDI2, NAA35, MYBL2, UBA2, SNRNP40, VPS16, KRT78, MRPS31, MTERF3, DYNC1I2, MRPL55, NDUFC2, TRMT6, PPM1D, PPP2R3C, DHX35, EFR3A, GSPT1, AASDHPPT, SLC31A1, PI4KB, LSM2, RPP40, COASY,
TEX10, ZPR1, POLD3, EIF2S2, ATP5F1E, G6PD, ALG1, NXT1, MRPS10, GPS1, WDR7, NOP56, COPS4, MED13, TRAPPC3, CHEK1, SMTN, BCLAF1, MRPL12, CDAN1, TUBGCP6, CRNKL1, CLASRP, SRSF7, COX11,
TRAPPC1, RAD51B, COX7B, SNUPN, ZWINT, MYT1L, CHTF8, RRN3, 729574, 729587, PTBP1, RILPL1, MRPL42, SMNDC1, BSG, MRPL9, SRGAP2C, RANBP3, NAA30, CENPW, PABPC1, TMEM258, TCF3, MED26, FXN,
PRPF3, DNAJC19, CASC3, SLC38A7, ACSF2, KMT2B, PFN1, POLR1E, MYBBP1A, PALB2, PAPOLA, TFB1M, MYLK3, KANSL1, RPS19BP1, TUBD1, PTPA, RAD17, NOC3L, USP9X, EXOSC8, SNF8, RNF113A, IGFN1, RPN1,
ILF3, SLC19A1, SMARCD1, KAT7, MRPL19, ORC4, TSG101, TAF10, ACTR6, CCDC116, EIF5A, SNRPB, CPOX, PUM3, MED21, HSPD1, COX4I1, NDUFAF5, PI4KA, PKMYT1, ADAT3, DDX39A, CENPL, DCTN3, BRD9,
NRAS, HAP1, COA6, CUL2, POP5, GTF2F1, H2AX, THOC7, TFAP4, MRPS30, ADRM1, HAUS1, CHAMP1, ATP13A1, SP1, MFSD12, RAD50, FASTKD2, DCTN1, GTF2H4, SLC4A7, SACM1L, METTL14, COPS3, POLR2I,
NDUFS7, LAD1, NDUFC1, AURKA, IPO9, CACNA1S, RNF40, COX8A, PAN3, THOC6, NGRN, ATP5F1C, PPIH, AP2M1, BRIP1, CIT, GNPNAT1, STN1, TIMM29, VPS45, PRIM2, SLC25A3, MED30, TUBE1, GTF2A1,
ALG14, PTAR1, TUBB8, DDX39B, KAT2A, CAPZB, RPL39L, GNL3, RERE, NAA15, SHMT2, RILPL2, PRPF40A, CTNNBL1, RINT1, SYF2, HAUS3, ADGRB2, PNN, HDAC8, PREB, AXIN1, MRM3, ITGAX, PPP1R11,
WARS2, ZNF830, SRPRB, EBF1, CDC5L, TINF2, CYB561A3, PRCC, VMA21, GEMIN8, PSMA4, MCM3AP, TIMM17A, MRPS23, KIF3C, ACTR5, ANAPC4, ID3, CPEB2, ZBTB35, EDC4, AKIRIN2, KMT2A, BARD1, SUPT16H,
CHORDC1, TAF13, BRD8, ERCC4, SURF1, RRP7A, HNRNPA2B1, CDRT15P3, GATA3, NEDD1, NDUFB4, KDM5C, HGS, FMNL2, NSL1, PPP2R1A, PAN2, DYNLRB1, MYH2, UBAP2L, CLSPN, ICE1, ELOF1, FCF1, BMS1,
WDHD1, MDC1, PHF23, SNAPC1, USP7, CDK12, CDCA5, VPS29, KHSRP, H3C11, OIP5, RPAIN, ORC2, UAP1, ARID1A, CCAR1, MEX3C, MRPL35, KTI12, TAF1B, PLRG1, TOE1, EIPR1, NFYB, MTBP,
ELP4, LENG8, DDX59, UBAP1, PSMD8, EXOSC1, AMD1, TGFBRAP1, EXOSC3, TEF, SH3BP1, NDUFV2, RMND1, CD79B, ZBED2, ZNF106, DLST, NMT1, GSS, YME1L1, GOSR2, PSMB6, ACO2, RBMX, LENG1,
CENPE, WBP11, ATP5PO, NAA50, RBM10, H2AC13, CWC25, RAI1, TUBGCP3, FANCB, COX10, AIFM1, NBPF1, STAG1, HDAC3, PSMF1, TSPY8, OXA1L, CACTIN, MED15, MIS18A, ALAD, AAAS, CTR9, DMAC1,
SNRNP48, MRPS33, LMX1B, MED10, ZC3H8, SUZ12, CLPTM1, RNF20, TAF12, MFAP1, SKP1, DDX24, ACIN1, MCAT, EGR2, IGBP1, MBTD1, PGP, RMP24, POLG2, EXOSC9, NOL8, TAF7, PPRC1, SRM,
INTS15, MYH7B, ANKS1A, ATP1B3, HNRNPA1, NOP14, YBEY, AGPAT5, REV3L, MED8, CFDP1, TAF1A, TBP, NDUFS3, ZNF236, FOXRED1, DNAH10, NUP37, DDX11, YKT6, ABHD11, ANAPC10, MRPS22, SMARCE1, EEF1G,
ZNF207, CINP, MAF1, CTDSPL2, SDE2, CPSF4, PRKDC, METTL3, SNAPC3, DISP2, HSF1, CENPN, TTF1, DSCC1, DOCK6, ZFAND5, TAF4, SPCS3, WDR46, YEATS4, SNRNP27, GLS, UBR4, CLEC11A, CMPK1,
COQ7, IFT54, ADAR, USP35, HSPA14, ATP5ME, BICDL2, ING5, DDIT3, FBXL19, GTPBP10, ATP5MF, GIGYF2, CCER2, CCDC180, BRF1, PBXIP1, GNL2, TXN2, EIF3K, CRACD, TAF15, MRPL54, CABIN1, RTN4IP1,
C14orf93, TIMCC, RFFL, KRTAP10-12, FNBP4, GOT2, SLU7, MICOS10, COX16, NDUFC2-KCTD14, TUBGCP4, TRPM7, DNTTIP2, AKAP1, BECN1, KMT5A, CHTF18, NDUFB6, HK1, SCGB1C1, CASP8AP2, TADA1, SLC23A3, MRPL22, CWF19L2,
GTF2H1, GON4L, SKP2, CELF6, PSMC1, NOL11, PPP1R8, SSBP1, MRPL50, ERG, ZCCHC9, PUS3, RPE, FAM20A, SEC22B, PREPL, SRPRA, UNC45A, CNOT9, HRCT1, PRMT2IP, ATXN2L, ESF1, PPFIA4, TRIM24,
SRP72, NOPCHAP1, PHF12, ANKRD49, MCOLN1, FBXO5, GJB5, MTERF4, SYK, USP8, MDH2, OGFR, CIP2A, PSAP, RECQL4, RRP36, AUP1, COX18, POLR3D, SLAMF1, ACD, DERL2, LYRM4, BOD1L1, GPSM3,
NDUFA10, MYO1H, DR1, INTS14, ATP1A1, TRMU, EMC1, MIOS, GEMIN2, CCNF, RPUSD3, ZFAT, NOL7, MED13L, GTPBP6, C6orf47, NFE2L1, FIRRM, LCN10, CIAPIN1, KRTAP4-11, MED22, VPS18, RBM48, EZH2,
NCAPH2, AARS2, KRTAP4-8, VHL, ATP1A2, SFXN4, NUGGC, ZMIZ1, MED29, NCKAP1L, MYH4, INTS10, PLEKHA4, INTS2, OXSM, SLC39A7, MMP17, SMR3A, SRP19, C9orf163, VPS8, TSEN2, H3C15, KRTAP10-6, NADK,
NAA20, EHMT1, ATP2C1, H3C14, CNOT10, HYPK, SNRPA, ANP32CP, EMC7, GOT1, TRIM28, POLR3F, COL4A2, TMEM165, ACTG1, FCN2, VPS11, SLC52A2, CROCC, SMARCC1, DNAJC16, PABPN1L, SLC6A17, ZRSR2, CANT1,
NPIPB15, VPS36, MRE11, BCL2L2-PABPN1, ZACN, PEX10, XRCC2, VPS33A, USP37, MRPL1, MOCS3, SEMA6B, ATP1A3, SCUBE1, OR10G3, SPRTN, HBS1L, NDUFA8, SART3, CTU1, SBDS, CACNA1A, ARID3B, ELOB, GJC3,
MRPL10, NDUFA6, MED28, PPA2, MORC2, XRCC1, COQ5, EIF3L, MRPS7, GGA3, OAZ1, CCDC137, PPP2R5B, CEP55, UQCRH, UQCC1, TSFM, MBTPS1, NSMCE4A, ASCC3, INTS8, PIANP, CHMP3, NCAPD3, SLIRP,
ARIH1, LAGE3, TNNT2, LAMTOR2, MTRF1L, CD300LD-AS1, NACAD, FRG1, POLR1H, BCAS2, LMOD1, COL2A1, MED19, RPP30, DDTL, H4C2, CEP43, ANLN, TIMM50, CIMAP2, SEC61B, KIAA1614, ATP5PB, SIX5, ZNF687,
PRDM10, MOGS, MOB4, EIF1, MEAF6, TSLIG3B, XPO4, NFATC4, SDHAF2, PPP1R7, ARHGEF35, RSPH1, MRPS2, LARP1, COQ2, TTC31, STK11, DYRK1A, PCNT, METAP2, GNB3, MCM10, VRTN, RPF1, BRIX1,
SLC5A3, CDH24, ATAD3A, MON2, RBM27, ZNF219, FBXO41, SGSM2, SPI1, MLLT1, HSD17B12, SACK1E, WRAP53, NOXA1, TIPRL, CDH15, FHIP1A, TIPIN, INO80B, FAU, RAD1, EXOC8, TFB2M, USPL1, GANAB,
NFYC, HERPUD1, NPAT, DCLRE1B, MLLT6, PRPF38A, CHCHD3, CENPP, EXOC1, RAVER1, PDCD7, MFRP, EIF3H, NDUFB2, TMED2, AGBL1, H2AZ1, ZNF541, TXN, MRPS18C, ZNF407, PKNOX1, COX6A1, KRTAP10-8, KRT35,
KCTD17, TSPAN10, IGLL1, INSIG1, HNRNPC, CCNC, EIF5AL1, APRT, SSH2, BAZ1B, GSG1L2, MRPS28, ZW10, EIF4G2, DDX42, THRSP, CCDC9B, GTF2F2, PRMT8, EMC2, PIGO, HCLS1, HNRNPM, GBF1, PPIL4,
CLASP1, SRGAP2B, PTGES3L-AARSD1, MYT1, TIMM22, ACBD4, ARID3C, PDE4DIP, SHB, S1PR4, ZNF641, KRT2, RHOH, PPP1R2, PPP1R35, LINGO4, MYEOV, U2AF1, EXD1, H2BC10, EXOC7, TEAD3, COQ8B, RTF1, SAMD1,
HNRNPUL1, ECSIT, LMNA, GFM2, EXOC5, SLC33A1, TNPO1, FIGNL1, NDUFA3, EP400, ZC3H10, SLC52A1, UQCC3, FANCC, PEX5, RBP3, SPATS2, KATNB1, UHRF1, CDK11B, COQ3, UVRAG, GLP2R, BLM, FBXW9,
C6orf132, AKT1S1, NOTCH2, UBALD1, SLBP, EPS8L3, STX4, CARD10, GP1BA, IDI1, ALG13, LIN54, LIG3, MTA2, FBRS, LDB1, AKAP6, ARHGEF15, TGS1, TIMM8A, DNAJA4, GAK, CSRNP1, CLCN6, VAT1L,
SF3B6, ARPC4, GPR88, HS3ST4, PLA2G4F, TSC2, C1QTNF9B, PEX26, RPAP3, URM1, ATL2, SIGIRR, MPP3, CAPN9, NAALADL1, VPS39, RFXANK, DOLPP1, ZCRB1, H2BC14, THOC5, ME2, BASP1, TBATA, GARIN5A,
PPP1R13L, RICTOR, STRIP1, STX18, PLD3, ACTG2, CRCP, HROB, PLEKHM1, EXOC3L2, MAST4

Cells: NALM-6 (Pre-B Acute Lymphoblastic Leukemia Cell Line)
Setup: Timecourse, 15 Days
Phenotype: cell proliferation
